# PURG

Organism: Homo sapiens
Source: CM4AI KOLF21J CRISPRi Gene Perturbation Atlas, Harmonizome

Up-regulated genes (232):
ABCG1, ACOX3, ADGRA2, ADRB2, AKR7A3, ANTXRL, ANXA8, APOA2, APOL1, ARMCX3, ATG10, AUTS2, BANF2, BARX2, BST2, C10orf53, C18orf63, C1QL4, C20orf202, C4BPB, CACNB3, CAMK2D, CCDC195, CCDC50, CCDC92,
CD28, CD79A, CDC20B, CDC50B, CEMP1, CFAP141, CFAP44, CHPF, CLDN34, CLEC18B, CLEC4C, CPHXL2, CREB1, CRH, CSF3R, CSNK1A1L, DHRS1, DMRTB1, DNAJC28, DNAJC5B, ECM1, EEF2KMT, EFCAB9, EGR3, EHMT2,
EOMES, ETV3L, EXOC5, EXOC6, F7, FABP12, FAM216B, FAM240C, FBXL19, FBXO47, FER1L6, FGD3, FGFBP3, FKBP9, FLI1, FNDC8, FOXS1, GABBR1, GABRA4, GAGE2A, GAL3ST2, GALR2, GATA4, GCNT1, GDF10,
GDPD3, GGA3, GGN, GJA9, GJB1, GJC2, GLYATL1B, GNG8, GOLGA8S, GPD1, GPR21, GPR35, GREB1L, GREP1, GRIP2, GTPBP8, GUCY1A1, H2AP, H2BC3, H4C9, H6PD, HBG1, HES3, HPGD, HSD17B3,
HTD2, IDI2, IFIT2, IGFBP1, IL2RB, INSYN2B, KAZALD1, KCNE4, KIDINS220, KMO, KRTAP5-11, KRTCAP2, L2HGDH, LAMB3, LBHD1, LCP2, LEF1, LGI1, LMO1, LMO7, LRRC46, LRRC53, LSP1, LTK, LYZL6,
MAGEA11, MAPK10, MEIOSIN, MGAM, MPPED1, MT1A, MUC22, MUC6, MYF6, MYH2, NCF1, NIN, NKX6-2, NLRP6, NOBOX, NOTCH1, NOTCH4, NPIPB15, NR6A1, NRP2, NTS, NXF2B, OLFM4, OPALIN, OR1M1,
OR2B6, OR2J3, OR4D9, OR52H1, OR52N2, OSGIN1, PAQR8, PCDH7, PCDHA3, PCDHB13, PCDHGB1, PIK3R6, PKDCC, PKDREJ, PLCL2, PLEK2, PLEKHA3, PLPP4, POTEF, PRKAA2, PRM1, RAB36, RASGRF1, RASSF10, RBFOX1,
RBM24, RHOD, RNASE6, RNF128, RNF17, RP1, SDR39U1, SELE, SEMA6D, SETDB2, SGF29, SIDT1, SLC25A2, SLC5A1, SMIM26, SMIM31, SMUG1, SOCS6, SPAAR, SPMAP2, SPRY2, ST6GALNAC1, STAC3, STK3, STK33,
STK38, STMN4, SULT1A4, SUPT20HL1, TAS1R1, TCF15, TEX38, THEMIS, TM4SF1, TMCO2, TMEM156, TMEM45B, TMOD4, TNFSF9, TPBGL, TPPP, TRIM67, TUBA3D, UBA1, UBALD1, UBAP2L, UBE2L5, UCP3, UMOD, UPK3B,
USP3, VSIG8, WDR83OS, XCL2, ZIC2, ZNF630, ZNF831
